Set: HADHA
Organism: Homo sapiens
Source: Harmonizome dataset CM4AI KOLF21J CRISPRi Gene Perturbation Atlas
Set type: gene perturbation
Association: gene-gene perturbation associations by differential expression of gene A following perturbation of gene B
Measurement: gene expression by RNA-seq
hydroxyacyl-CoA dehydrogenase/3-ketoacyl-CoA thiolase/enoyl-CoA hydratase (trifunctional protein), alpha subunit. This gene encodes the alpha subunit of the mitochondrial trifunctional protein, which catalyzes the last three steps of mitochondrial beta-oxidation of long chain fatty acids. The mitochondrial membrane-bound heterocomplex is composed of four alpha and four beta subunits, with the alpha subunit catalyzing the 3-hydroxyacyl-CoA dehydrogenase and enoyl-CoA hydratase activities. Mutations in this gene result in trifunctional protein deficiency or LCHAD deficiency. The genes of the alpha and beta subunits of the mitochondrial trifunctional protein are located adjacent to each other in the human genome in a head-to-head orientation. [provided by RefSeq, Jul 2008] (NCBI Entrez Gene Database, 3030)

Increased expression (259):
SPOCK2, PAX6, ARHGAP36, FETUB, LILRB3, SPOCD1, SSTR5, GPR26, KCNRG, ARSF, SP7, SLC9C2, C16orf82, KCNJ9, WT1, CCDC68, LRRD1, VTN, CHRND, ZNF491, RAI2, TRIM17, CD160, TM4SF1, CAPNS2,
TOMM20L, MYBPC1, MICALL2, BIRC3, TRPV3, MYL4, FAM181B, ITIH6, SLC22A9, IL18R1, SPAG6, TIE1, DNAH2, BTBD16, HRC, CCR10, CD22, CHRNB3, CHRNB2, PTGS1, HAS1, CACNB3, RAB24, RGPD4, CBY3,
MEIKIN, ATP8B4, MAGED1, SHE, GNRH2, LRRC66, CAPS, LKAAEAR1, LTAP1, SIM1, FMO1, PLCZ1, IQCF1, IFIT1B, IGSF22, TMEM190, REP15, PARVG, OSTN, CSAG3, WDR93, AANAT, UNC93A, TNFRSF11B, ADAMTSL4-AS2,
LIPT2-AS1, CFAP97D2, MDFIC2, SHISAL2A, TMEM238L, MINDY4B, PEAK3, CFAP107, ODAPH, CFAP119, DNAAF8, ACE2, PRKRIP1, LIPF, EFHB, ELAVL4, ZNF597, CPED1, NKX3-1, PLCXD3, DPF3, FPR3, CES3, GJA5, ZC3H11A,
TMEM229B, PCDHA7, IRF5, DDTL, SASH3, GLIPR1L2, CREBZF, SCIMP, LEF1, OR2A14, NPNT, HCN3, GOLGA6L4, C3orf80, CYP2F1, KIRREL2, OTX1, FICD, SPHKAP, DMRT2, ADORA1, FAM50B, PRSS3, PKHD1L1, GDPD4,
SCML4, IL21R, ZNF624, GRK7, KLHL6, ZNF365, ABCG8, RIBC2, MRLN, TCEANC, OR4D1, TNR, RSPH10B2, SDS, KLHL1, GFRAL, ZNF750, THBD, PCDHA11, FBXL22, SST, KLK8, COL9A2, HLA-DQA1, CALR3,
SPEF2, CD200R1, APBB1IP, DRD1, LAIR1, KCNS1, NIPAL4, PTRH2, ARG1, CD248, RASL11A, CBX8, GABRR1, RANBP3L, ARL13A, C5orf47, CYP3A43, FAM222A, SYT5, LRRC38, UNC5A, SNTN, GALNT15, ADAM12, RNF222,
SAP25, PADI3, TMEM255A, NLRP7, GGN, OXER1, LANCL3, ADRA2B, BANF2, MSANTD1, PPP1R3C, FAM151A, KLHDC1, RASA4, LRRC36, CRYZL1, LTB4R, MPZL2, KRT13, NBPF8, CMTM2, FCN3, C9orf57, FADS6, AMER2,
ADIRF, ADGRF3, HLA-G, HS6ST1, TMEM143, GADD45G, CNOT2, DYNC1LI1, BAALC, LRRC34, SNCB, KLHL26, SCN1A, KCTD10, GAB3, POM121L2, EVI2A, KDM6A, PTCHD4, ZFP36L2, SMIM41, CHRNB4, RUNDC3B, MFAP3, NEK7,
ERCC2, CSNK2B, PTPN12, SPSB4, LNPEP, CLEC16A, ADCY7, ANKRD26, SPRED1, ZMYM3, KCNH8, ZBTB38, USP9X, LIN28A, SIAE, NFX1, L3MBTL4, SRRM2, COL5A2, TNS1, GPAM, N4BP2L2, PHIP, TNNC2, CDC37,
LAP3, HMGCS1, TOR1AIP2, PAMR1, NRK, SEMA5A, CRYM, LDAH, DCAF4

Decreased expression (131):
CAV2, RBP1, GRM2, PROM2, CHD1L, TRDN, DTX3L, FABP6, SYCP3, PIEZO1, MMP19, METTL24, TMEM150B, CNBD1, RUFY3, ZNF823, NOS2, LAMP3, OTOGL, C22orf23, FFAR4, HADHA, ACTRT3, MLLT6, FAM162B,
BBS12, SLC22A1, HJURP, SLC25A6, TMPRSS6, LBHD1, NECAB2, ENAH, VSTM2A, FRMD1, COLGALT2, ZBTB45, PON3, ADRB2, NCMAP, CFAP73, CASZ1, TYMP, OPRK1, WDR49, PDK2, CFAP44, ILDR1, KLHDC8A, KLHL17,
LGMN, SERPINI2, SLC14A2, CCDC9, CALM1, CFD, SLC14A1, PTCH2, SALL1, MAP4K2, ZHX3, TRAPPC2L, CLDN10, WDR36, RBFOX1, ZNF174, CSRP1, SIPA1L1, POLR1D, MBD1, PABPN1, NBPF26, SUMO3, APBA1, CYTIP,
NATD1, MON1A, PLXNC1, GRB10, TIMM9, STEAP1B, TJAP1, PLTP, H2BC7, CDPF1, ARID5B, BBS10, RAI1, EIF2AK1, COMTD1, SPATC1L, HSD11B1L, FUT1, TMEM35A, ZNF621, PTGES2, CMYA5, FITM2, SLFN12, THRB,
SEL1L3, KRT18, ARFGEF2, RPL3, CRACR2A, DYRK1B, SH3PXD2B, BROX, MPHOSPH8, PPP6R1, ZNF234, TMEM134, RPUSD3, PLAGL1, SRSF11, MITF, RGS14, SDCBP2, DPY19L1, CCDC85A, NMNAT2, KALRN, ZNF625, FDFT1, SNRPD3,
CARMIL1, BACC1, INO80, AARD, FAS, NDUFB2
